# Striatum RNA M50 Module (Thistle2) PMID26900923

Organism: Homo sapiens
Source: Enrichr library HDSigDB Human 2021
Set type: gene signatures collected for Huntington's disease research
Resource: https://www.hdinhd.org/

Genes (108):
- HDDC3 (HD domain containing 3)
- GPANK1 (G-patch domain and ankyrin repeats 1)
- PLEKHO1 (pleckstrin homology domain containing O1)
- IFT27 (intraflagellar transport 27)
- TNFSF12 (TNF superfamily member 12)
- NTRK1 (neurotrophic receptor tyrosine kinase 1)
- GDF10 (growth differentiation factor 10)
- RAB26 (RAB26, member RAS oncogene family)
- DCAF15 (DDB1 and CUL4 associated factor 15)
- MEIS3P1 (Meis homeobox 3 pseudogene 1)
- OGFOD2 (2-oxoglutarate and iron dependent oxygenase domain containing 2)
- CDK5RAP3 (CDK5 regulatory subunit associated protein 3)
- ZNF414 (zinc finger protein 414)
- MANBAL (mannosidase beta like)
- CHMP4B (charged multivesicular body protein 4B)
- ZFAND2B (zinc finger AN1-type containing 2B)
- WASH2P (WASP family homolog 2, pseudogene)
- TMEM41A (transmembrane protein 41A)
- CORO1B (coronin 1B)
- EIF1AD (eukaryotic translation initiation factor 1A domain containing)
- CTSA (cathepsin A)
- FERMT3 (FERM domain containing kindlin 3)
- LENEP (lens epithelial protein)
- BLMH (bleomycin hydrolase)
- ENTPD2 (ectonucleoside triphosphate diphosphohydrolase 2)
- SIVA1 (SIVA1 apoptosis inducing factor)
- EIF4A1 (eukaryotic translation initiation factor 4A1)
- MED10 (mediator complex subunit 10)
- ANAPC13 (anaphase promoting complex subunit 13)
- DPM2 (dolichyl-phosphate mannosyltransferase subunit 2, regulatory)
- MRPS10 (mitochondrial ribosomal protein S10)
- TST (thiosulfate sulfurtransferase)
- HAGHL (hydroxyacylglutathione hydrolase like)
- PHPT1 (phosphohistidine phosphatase 1)
- MGLL (monoglyceride lipase)
- TMEM88 (transmembrane protein 88)
- CRIP1 (cysteine rich protein 1)
- GET4 (guided entry of tail-anchored proteins factor 4)
- IAH1 (isoamyl acetate hydrolyzing esterase 1 (putative))
- SLC50A1 (solute carrier family 50 member 1)
- ID3 (inhibitor of DNA binding 3)
- GSTP1 (glutathione S-transferase pi 1)
- FBXL12 (F-box and leucine rich repeat protein 12)
- LTC4S (leukotriene C4 synthase)
- COPZ2 (coat protein complex I subunit zeta 2)
- FIBP (FGF1 intracellular binding protein)
- RND2 (Rho family GTPase 2)
- VPS25 (vacuolar protein sorting 25 homolog)
- SSU72 (SSU72 homolog, RNA polymerase II CTD phosphatase)
- CHCHD5 (coiled-coil-helix-coiled-coil-helix domain containing 5)
- FBXW5 (F-box and WD repeat domain containing 5)
- COQ8A (coenzyme Q8A)
- ADSL (adenylosuccinate lyase)
- MEIS3P2 (Meis homeobox 3 pseudogene 2)
- NAT9 (N-acetyltransferase 9)
- CYGB (cytoglobin)
- COX17 (cytochrome c oxidase copper chaperone COX17)
- SHLD1 (shieldin complex subunit 1)
- P4HB (prolyl 4-hydroxylase subunit beta)
- IDH3G (isocitrate dehydrogenase (NAD(+)) 3 non-catalytic subunit gamma)
- MUS81 (MUS81 structure-specific endonuclease subunit)
- TWF2 (twinfilin actin binding protein 2)
- ALKBH7 (alkB homolog 7, RNA demethylase)
- WASH4P (WASP family homolog 4, pseudogene)
- NME3 (NME/NM23 nucleoside diphosphate kinase 3)
- TNFSF12-TNFSF13 (TNFSF12-TNFSF13 readthrough)
- MEIS3 (Meis homeobox 3)
- SLC25A1 (solute carrier family 25 member 1)
- CTSB (cathepsin B)
- WASHC1 (WASH complex subunit 1)
- NOL12 (nucleolar protein 12)
- PPP1R14B (protein phosphatase 1 regulatory inhibitor subunit 14B)
- ART3 (ADP-ribosyltransferase 3 (inactive))
- SYF2 (SYF2 pre-mRNA splicing factor)
- UBA52 (ubiquitin A-52 residue ribosomal protein fusion product 1)
- ABTB1 (ankyrin repeat and BTB domain containing 1)
- CST3 (cystatin C)
- TMED1 (transmembrane p24 trafficking protein 1)
- NXT1 (nuclear transport factor 2 like export factor 1)
- PRXL2B (peroxiredoxin like 2B)
- ID1 (inhibitor of DNA binding 1)
- FGD2 (FYVE, RhoGEF and PH domain containing 2)
- TMEM97 (transmembrane protein 97)
- LHPP (phospholysine phosphohistidine inorganic pyrophosphate phosphatase)
- HLA-DMB (major histocompatibility complex, class II, DM beta)
- DYNC2I2 (dynein 2 intermediate chain 2)
- THAP3 (THAP domain containing 3)
- WDR45 (WD repeat domain 45)
- REPIN1 (replication initiator 1)
- SLC3A2 (solute carrier family 3 member 2)
- SPOUT1 (SPOUT domain containing methyltransferase 1)
- WASH6P (WASP family homolog 6, pseudogene)
- MLYCD (malonyl-CoA decarboxylase)
- MED9 (mediator complex subunit 9)
- RAD52 (RAD52 DNA repair protein)
- CNPY3 (canopy FGF signaling regulator 3)
- TBC1D17 (TBC1 domain family member 17)
- SLC25A28 (solute carrier family 25 member 28)
- BLOC1S1 (biogenesis of lysosomal organelles complex 1 subunit 1)
- HSD17B8 (hydroxysteroid 17-beta dehydrogenase 8)
- PRTN3 (proteinase 3)
- WASH3P (WASP family homolog 3, pseudogene)
- TMEM81 (transmembrane protein 81)
- CHMP4BP1 (charged multivesicular body protein 4B pseudogene 1)
- GMPPA (GDP-mannose pyrophosphorylase A)
- MAPK3 (mitogen-activated protein kinase 3)
- RPL38 (ribosomal protein L38)
- IDUA (alpha-L-iduronidase)

Study: PMID:26900923
